Organism: Homo sapiens
Source: Enrichr library LINCS L1000 Chem Pert
Set type: genes differentially expressed after treatment with a drug or compound
Resource: https://clue.io/

Up-regulated or higher (94):
AAK1, ADCY9, ADD3, ADH5, ADRA2A, ALOX5AP, ARFIP1, ASRGL1, ATAD2, ATP9A, B9D2, BMAL1, BTF3P11, C2CD5, CA4, CASP10, CCDC6, CCL2, CCL25, CDH3, CDHR1, CELSR1, CENPI, CEP72, CEP76,
CETN1, CHRNA9, CMAS, COA1, COCH, COL8A2, COLEC12, COLQ, CPN1, CTF1, DACT1, DCAF10, DLEC1, DNTTIP2, DOCK6, DRD2, DST, DYNC2LI1, DYRK1B, EIF4B, ELK1, ENTREP3, FBXO9, FBXW10B, FZD1,
GABBR2, GAPDH, GNL3L, GOLGB1, GREM2, GRID2, GRIK1, HDAC6, IL13RA1, IRF5, JUN, LAMB4, LOX, MAIP1, MNAT1, MTMR8, MYDGF, NALF2, NR3C1, NR4A3, OGT, OPRM1, OSBPL3, PLCB3, PMS2P5,
PPARG, PYCR1, RETREG2, RREB1, RRP8, SLC25A13, SLC26A1, SNCA, STX1A, TALDO1, TANC2, TCF12, TMT1A, TNFRSF21, TRIM13, WDR26, YRDC, ZWINT, ZXDB

Down-regulated or lower (82):
ABCA6 ABI2 ABL1 ACKR4 ACRV1 ADCY9 AGPAT3 AGPAT4 ANXA2P3 APRT ARHGAP25 ARHGAP33 ARHGAP35 ATXN2L BCL2 BLZF1 BSPRY C6orf62 C9 CACNB2 CAPG CAPN9 CASQ2 CCL5 CCR9
CD93 CDC40 CEP170 CEP97 COL19A1 CORO1A CPOX DNAJC22 EIF4E2 EN1 ENDOU EPB41L1 FAM149B1 FAM153A FXYD7 GATA3 HLA-DRA HNRNPL HS6ST1 HSPA13 HSPA1A HSPH1 ICAM3 IGHM IQGAP1
ISL1 KAZN KCNK7 KLRC3 KRIT1 KYAT3 LHCGR LHPP LHX1 LOC100508797 MELK MLLT11 NHLRC2 NOTCH1 NPRL3 NQO2 NRAS OR10J1 PCLAF POU4F2 PPWD1 PTPN21 RAB11FIP2 RAI14 RPL23AP7
SPAG1 SPEN TDRD3 TEX41 TJP1 ZNF586 ZNF862

Set: CPC006 SKM1 6H-tpca-1-10.0
